AE-02-OC25_0.1uM
Homo sapiens, Harmonizome dataset NIBR DRUG-seq U2OS MoA Box Gene Expression Profiles

Dose=0.1uM, Caffeic Acid Phenethyl Ester (Novartis, 5281787)

Link: https://pubchem.ncbi.nlm.nih.gov/compound/5281787
Set type: drug perturbation
Association: gene-drug perturbation associations by differential expression of gene following drug perturbation
Measurement: gene expression by RNA-seq

Increased expression (10):
- VIM (vimentin)
- RPS16 (ribosomal protein S16)
- RPL12 (ribosomal protein L12)
- FTH1 (ferritin heavy chain 1)
- TMSB4X (thymosin beta 4 X-linked)
- TPT1 (tumor protein, translationally-controlled 1)
- RPL23 (ribosomal protein L23)
- RPL3 (ribosomal protein L3)
- RPL6 (ribosomal protein L6)
- NBEAL1 (neurobeachin like 1)

Decreased expression (80):
HMGA1, SEC61A1, EIF5AL1, AXL, SNRPB, MYO1E, TSPAN4, RPL37A, TOMM40, JPT1, CD81, ASPSCR1, NHP2, FUOM, SDC4, DTYMK, ROMO1, CAVIN1, AP2S1, BOP1, VPS28, JMJD8, SCAND1, LMNA, COX8A,
SNX8, NOC4L, MOGS, KRT81, CCND3, POLR2E, NDUFB10, RPS15, HYAL2, ATOX1, CIB1, ZYX, CALR, SSNA1, NDUFA9, POLR2L, ZNRD2, VPS51, MAP7D1, PRPF8, ZNF740, MAPKAPK3, NDUFA13, NF2, SEM1,
EGFL7, MTFP1, YDJC, TSPO, FSD1, PLEC, SRMS, KCNN4, TAGLN2, SSBP4, MTLN, GALE, DOK7, TPGS1, RPS5, MDH1, CLUH, UQCC3, ISG15, SLC1A5, RPS6KB2, P4HB, SLC3A2, PDZD2, MFGE8,
COX5B, LRRC75A, TIMM17B, HSPA4, TMEM205
